Mapping Allelome Tissue-Specific Allelic GSE75957 22
Mus musculus, Enrichr library RNAseq Automatic GEO Signatures Mouse

Study: GSE75957
Set type: genes differentially expressed between conditions of a GEO RNA-seq study

Up-regulated or higher (250):
Map1a, Cdh13, Calm3, Sbk1, Zfp354c, Camk4, Serpini1, Atrx, Rtn4, Clmp, Rbfox2, Ssbp2, Marcks, Top2b, Zfp292, Mapk8, Aff3, Ndn, Rusc1, Unc5c, Gap43, Arnt2, Cd99l2, Ccdc88a, Hdgfl3,
Pak1, Idh1, Pcdh7, Mcf2l, AC149090.1, Arhgap35, Nbea, Tcaf1, Gpsm1, Tubb2b, Ahi1, Pikfyve, Strbp, Neto2, Prdx2, Kif3c, Slc22a17, Cpsf6, Phip, Ckap5, Elavl3, Gabbr1, Sptbn2, Gpm6b, Add2,
Zfp606, Nlgn2, Hmgb3, Prkar1b, St8sia4, Neo1, Klhl7, 2610008E11Rik, Klhl23, Tmeff1, Jpt1, D430019H16Rik, Wdr13, Clstn1, H2ac25, Ncald, Mllt3, Spast, Phf6, Cep170, Mex3a, Trim2, Scd2, Reln, Islr2,
Tubb2a, Fat4, Ptbp2, Scai, Gnal, Abat, Pbx1, Epha7, Scrn1, Tusc3, Vezt, Rc3h2, Nrcam, Adcy1, Nrep, Stmn1, Ank2, Mapt, Akt3, Dzip1, Gas7, Dmd, Cyria, Dip2c, Ptn,
Faxc, Robo1, Sms, Inpp5f, Abi2, Crmp1, Rimklb, Bicd1, Ccdc107, Matr3, Prkacb, Ncam1, Atp13a2, Gprasp1, Cop1, Id4, Prkar2b, Lrrc49, Pcbp4, Ddah1, Irs1, Tubb3, Atp8a1, Plppr3, Myo9a,
Hdac2, Sorbs2, Nsg2, Nyap1, Tuba1a, Podxl2, Acvr2a, Kifap3, Ube3a, Nmnat2, Nfib, Ncapd2, Snn, Gng2, Zc2hc1a, Slc8a1, C77370, Trib2, Kif5c, Nav3, Tspyl4, Ptprd, Tmx4, Zbtb41, Rabgap1l,
Uchl1, Vopp1, Dpysl2, Akap11, Erc2, Cxadr, Gnao1, Adam22, Robo2, Reep1, Pfn2, Celf2, Camk2b, Zfp157, Cacna2d1, Rufy3, Tmem132a, Sacs, Zfp81, Ncs1, Slc1a3, Casp3, Fnbp1l, Olfm1, Sox4,
Cdh2, Zkscan1, Cask, Zyg11b, Dbn1, Kif5a, Gls, Gphn, Sox11, Sanbr, Tmod2, Thra, Cd24a, H3f3a, Gpc2, Ppp3ca, Enc1, Dpysl3, Kidins220, Mllt11, Creb5, Map2, Sp4, Pdp1, Adgrl1,
Fdft1, Syt11, Mturn, Spock2, Hmgcs1, Cadm1, Map9, Ttyh1, Cdk5r1, Rev3l, Pgap1, Eid1, Gm21769, Scn3b, Zfp267, Cpe, Zik1, Tnik, Clasp2, Aplp1, Plxna4, Tia1, Samd14, Bcl7a, Nsg1,
Zfp266, Ttc3, Stmn2, Wdr47, Cacnb3, Napb, Dzip3, Ptprs, Pkia, Bzw2, Kif21b, Trim37, Cspg5, Rundc3b, Tcf4, Tspan13, Zeb2, Nf1, Apc2, Pdzd4, Gnai1, Mtrnr2l7, Fam171a2, Map1b, Pgm2l1

Down-regulated or lower (250):
Tjp2, Trpv2, Polg, Rbms1, Cd63, Plin2, Septin8, Ankrd13a, Lamc1, Mlec, Stra6, Cald1, Stxbp2, Hsd17b11, Igf2bp2, Pip4k2c, Baz2a, Jup, Slc38a1, Stt3a, Dlg5, Errfi1, Smtn, Tmbim6, Ctsa,
Slc7a1, Mtmr4, Gm2a, Myo1c, Slc3a2, Gm11410, Peg10, Inf2, Kmt5a, Prcp, Spint2, Cmtm4, Parm1, Ube2z, Iqgap1, Arhgef1, Dsc2, Folr1, Psap, Cdh5, Pip5k1a, mt-Cytb, Inppl1, Myadm, Cul4b,
Slc2a1, Eif4g1, Rrbp1, Sin3b, Epas1, Cmtm6, Iqgap2, Zfp655, Vcl, Slc16a1, Zim1, Csrp1, C2cd2, Creb3, Cdh3, Mmp15, Lepr, Numb, Jade3, Sri, Clint1, Obsl1, Hadh, Tdrp, Aprt,
Pakap, Gng12, Itpkb, Sema4d, Lamp1, Mme, Zfp568, Ldhb, Uaca, Tns3, Pcbp1, 2900026A02Rik, Plagl1, Esam, Slc35f5, Actn4, Arid3a, Septin9, Fndc3b, Lrp10, Slc45a4, Ephb4, Amot, Nid1, Ctsd,
Kat7, Tab2, Myl12a, Atp1a1, Unc5b, Dnm2, Snx9, Unc119b, Acadm, Plekhm1, Rflnb, Rpl10, Fam120a, Hmgn2, Aplp2, Lama5, Rps6ka1, Eif1a, Rhoa, Adcy7, Gapdh, Kank1, Myh9, Tcn2, Rapgef1,
Peg3, Poldip3, Mef2d, Cd164, Cds1, Arpc2, Slc7a5, Arhgef6, Pex5, Map2k1, Anxa4, Gnai2, Ctnna1, Jade1, Sdc4, Rbbp7, Yap1, Srp68, Ube2h, Ripor1, Sfmbt2, Morc4, Flnb, Nectin2, Susd6,
Lasp1, Niban2, Lpcat3, Bcar3, Ddr1, Ilrun, Odc1, Slc4a2, Tmem150a, Uba6, Srpra, Vasp, Anxa7, Hsd17b4, Rap2c, Coro1b, Anapc2, Fbxw8, Fkbp1a, Tgoln1, Tmbim1, Hic2, Adgrf5, Lzts2, Atp11a,
Lima1, Glmp, Dsg2, Atxn10, Tfrc, Phlpp2, Bbx, Pecam1, Dock5, Podxl, Snx3, Bcap31, Bahd1, Arhgap31, Etl4, Shisa5, Dock8, Pabpc1, Bsg, Itga3, Tbrg1, Limd1, Gns, Tgm2, Plekha7,
Krt18, Pfn1, Chp1, Plekhh1, Parp4, Kazn, Afap1l2, Phf13, Tagln2, Wasf2, Caskin1, Ralbp1, Btg2, Cd9, Mbnl3, Anp32b, Ctdspl, Cyb5r3, Mvp, Slc40a1, Aamp, Sdc1, Gm8797, Rbms2, Ehd1,
Ezr, Fabp3, Zfand2a, Ptbp3, Itga5, Krt8, Tpcn1, Ddb1, Las1l, Tspan9, Mgll, Mta3, Slc30a1, Ets2, Nfe2l1, Tmem123, Furin, Slc38a4, Slc39a14, Nabp1, Wwc2, Tns1, Rnf44, Acaa1a, Ndrg1
